LJP006 HEPG2 24H-GDC-0941-1.11
Homo sapiens, Enrichr library LINCS L1000 Chem Pert

Set type: genes differentially expressed after treatment with a drug or compound
Resource: https://clue.io/

Up-regulated or higher (44):
- ADAMTS1 (ADAM metallopeptidase with thrombospondin type 1 motif 1)
- ADAMTS5 (ADAM metallopeptidase with thrombospondin type 1 motif 5)
- AKR1C2 (aldo-keto reductase family 1 member C2)
- AKR1C3 (aldo-keto reductase family 1 member C3)
- ANG (angiogenin)
- BDH1 (3-hydroxybutyrate dehydrogenase 1)
- CCL4 (C-C motif chemokine ligand 4)
- CD40 (CD40 molecule)
- CD59 (CD59 molecule (CD59 blood group))
- CRYAB (crystallin alpha B)
- DAB2 (DAB adaptor protein 2)
- DPP4 (dipeptidyl peptidase 4)
- DRC9 (dynein regulatory complex subunit 9)
- DSP (desmoplakin)
- ENPP2 (ectonucleotide pyrophosphatase/phosphodiesterase 2)
- ERBB3 (erb-b2 receptor tyrosine kinase 3)
- FOLR1 (folate receptor alpha)
- GOLGA8A (golgin A8 family member A)
- GPRC5B (G protein-coupled receptor class C group 5 member B)
- GRAMD2B (GRAM domain containing 2B)
- GZMB (granzyme B)
- IFITM1 (interferon induced transmembrane protein 1)
- IL17RB (interleukin 17 receptor B)
- IRS2 (insulin receptor substrate 2)
- KLF9 (KLF transcription factor 9)
- KLHL21 (kelch like family member 21)
- MFAP5 (microfibril associated protein 5)
- MT1E (metallothionein 1E)
- NUPR1 (nuclear protein 1, transcriptional regulator)
- PRAME (PRAME nuclear receptor transcriptional regulator)
- RAB4A (RAB4A, member RAS oncogene family)
- RASSF2 (Ras association domain family member 2)
- RNASE4 (ribonuclease A family member 4)
- SERPINA1 (serpin family A member 1)
- SLC67A1 (solute carrier family 67 member 1)
- SULT1C2 (sulfotransferase family 1C member 2)
- TCN1 (transcobalamin 1)
- TF (transferrin)
- TGFBR3 (transforming growth factor beta receptor 3)
- TKTL1 (transketolase like 1)
- TLR4 (toll like receptor 4)
- TM4SF4 (transmembrane 4 L six family member 4)
- TRIB3 (tribbles pseudokinase 3)
- TXNIP (thioredoxin interacting protein)

Down-regulated or lower (30):
- ACTA2 (actin alpha 2, smooth muscle)
- ACTG2 (actin gamma 2, smooth muscle)
- ADGRG2 (adhesion G protein-coupled receptor G2)
- BID (BH3 interacting domain death agonist)
- CA2 (carbonic anhydrase 2)
- CCNA2 (cyclin A2)
- COL3A1 (collagen type III alpha 1 chain)
- DLC1 (DLC1 Rho GTPase activating protein)
- DNAJC12 (DnaJ heat shock protein family (Hsp40) member C12)
- DPYSL3 (dihydropyrimidinase like 3)
- GAL (galanin and GMAP prepropeptide)
- GPRC5A (G protein-coupled receptor class C group 5 member A)
- HLA-DQB1 (major histocompatibility complex, class II, DQ beta 1)
- HOPX (HOP homeobox)
- INPP4B (inositol polyphosphate-4-phosphatase type II B)
- MALL (mal, T cell differentiation protein like)
- NELL2 (neural EGFL like 2)
- PBK (PDZ binding kinase)
- PDGFRL (platelet derived growth factor receptor like)
- PDLIM3 (PDZ and LIM domain 3)
- PLA2G2A (phospholipase A2 group IIA)
- PLK2 (polo like kinase 2)
- RCC1 (regulator of chromosome condensation 1)
- RGS5 (regulator of G protein signaling 5)
- RTN1 (reticulon 1)
- SERPINE1 (serpin family E member 1)
- STEAP3 (STEAP3 metalloreductase)
- TAGLN (transgelin)
- TMEM158 (transmembrane protein 158)
- VCAM1 (vascular cell adhesion molecule 1)
